DMRT1
Homo sapiens, Harmonizome dataset CM4AI KOLF21J CRISPRi Gene Perturbation Atlas

doublesex and mab-3 related transcription factor 1. This gene is found in a cluster with two other members of the gene family, having in common a zinc finger-like DNA-binding motif (DM domain). The DM domain is an ancient, conserved component of the vertebrate sex-determining pathway that is also a key regulator of male development in flies and nematodes. This gene exhibits a gonad-specific and sexually dimorphic expression pattern. Defective testicular development and XY feminization occur when this gene is hemizygous. [provided by RefSeq, Jul 2008] (NCBI Entrez Gene Database, 1761)

Set type: gene perturbation
Association: gene-gene perturbation associations by differential expression of gene A following perturbation of gene B
Measurement: gene expression by RNA-seq

Increased expression (271):
AGTR1, RAX, PCDHB9, TM4SF20, IL5RA, CDKN2B, KCNJ8, KCNJ1, LYVE1, GDNF, OLFM4, TNFSF13, GYPE, PON1, NDST4, LURAP1L, DNAJC5G, SLC5A7, FAM167A, USP26, SCN2B, ENTHD1, KLRK1, SPINK6, TMEM176A,
HCRTR1, BTC, PECAM1, ARSF, SP7, CRX, C8orf74, GNG13, CRYGN, MYO1G, ITGB1BP2, OVCH2, KLLN, ETV7, ACY3, SLC22A9, GAD2, CD69, SPEGNB, SLC39A5, RFPL2, ANKRD34A, BRINP3, ADGB, CXCL2,
TRPV3, CYP4F12, TNFRSF9, CACNG1, GMFG, RGPD4, TTPAL, FAM240C, SPI1, SPRR2F, ACSL5, IGSF22, SLC25A2, PIRT, RASD1, C15orf62, OR7D4, SLC22A8, LTF, LGSN, ACER1, PNLIPRP1, AGA-DT, TMEM238L, POU2AF2,
CFAP141, RTL5, PLAAT4, LBHD2, STYXL2, SEPTIN14, SLC7A13, GBP3, CAPN9, ARMC12, VCX3B, PGLYRP1, FAM43B, TNFRSF14, WSCD2, PCDHB14, PCDHA2, SLC4A10, RS1, CPED1, HBA2, GUCA1C, FAM90A26, PLEKHG7, CCR6,
C3orf80, FOXI2, ARMS2, C6orf118, APOBEC4, GHRHR, AWAT2, CYP3A4, TMEM236, C10orf67, FCER2, PSAPL1, OR8D4, CD5, ARR3, KLK5, ASTL, TBC1D26, TBC1D28, LIMS3, ABCA10, MESP1, CARNS1, CFAP61, PXT1,
CRYBA1, CYP2C19, OR14A16, NT5DC4, LAMP5, GALNT15, ZFP92, P2RY13, DEFB119, CXCR5, RNF112, CPSF4L, NANOGNB, GAL3ST2, JSRP1, PCDHGB2, SLC7A9, SULT2A1, HKDC1, FIBIN, PCDHGA4, KCNC2, SCGB1A1, FOSB, EVPLL,
SCNN1D, TUBAL3, CFP, PSD2, GPR149, MS4A12, KLHL10, LRRC32, CACNG3, LPA, ZNF648, TDRD10, GALP, LRRC24, CCDC170, SRD5A2, SGCA, ETV3L, SCIN, KCNA7, WFDC13, MOS, TSKS, ALLC, A1CF,
ADRA1B, AGAP2, ANXA8, ADGRD1, SLC38A3, IRX4, PLCD4, MMP13, ANGPTL7, VWC2, PEX11A, LAMA2, TMEM178B, ATF7, RGS7BP, FBRS, ZNF398, FAXC, SLC35G1, PABPC4L, FOXJ3, CIC, ATG13, HS3ST4, ABCC8,
RIN3, UBP1, GSTM4, EFCAB14, GPAM, MEIG1, TMEM269, EGFLAM, SOX7, ADAM32, GNRH1, GPHN, TNS1-AS1, IL6ST-DT, ALPK1, SCLY, KNTC1, NDC1, SLC9A6, CUL4A, PLD1, CCDC80, COL9A1, LINGO3, GSDMA,
RASD2, ZDHHC15, CCP110, H2AC4, SAFB2, CASTOR1, KIF7, KIAA1958, HTR3E, EXTL1, ZNF804A, CMKLR1, GRK3, RAP2C, HDAC8, CACNA2D3, DCAF13, DPPA3, ZDHHC21, PPP4R3A, RARB, THAP11, HMGN4, PODXL2, PIK3C2A,
PHF21B, ANKRD16, IL34, RABIF, PPP1R16B, GTF3C1, ANK3, JADE1, FNBP1, EML1, LMTK2, TRIM13, RPA2, MAP4K3, RASAL2, SIMC1, DLG2, TUBD1, PPP1R12C, ANK2, CCDC28A

Decreased expression (131):
- PADI3 (peptidyl arginine deiminase 3)
- GABRA4 (gamma-aminobutyric acid type A receptor subunit alpha4)
- HES4 (hes family bHLH transcription factor 4)
- TMEM151A (transmembrane protein 151A)
- MUC6 (mucin 6, oligomeric mucus/gel-forming (gene/pseudogene))
- NECAB2 (N-terminal EF-hand calcium binding protein 2)
- ABCC9 (ATP binding cassette subfamily C member 9)
- GPR78 (G protein-coupled receptor 78)
- PTPRB (protein tyrosine phosphatase receptor type B)
- TDRD1 (tudor domain containing 1)
- KCNIP3 (potassium voltage-gated channel interacting protein 3)
- TMC2 (transmembrane channel like 2)
- TMEM45B (transmembrane protein 45B)
- POU5F2 (POU domain class 5, transcription factor 2)
- NTNG2 (netrin G2)
- TRPM2 (transient receptor potential cation channel subfamily M member 2)
- CBFA2T3 (CBFA2/RUNX1 partner transcriptional co-repressor 3)
- BTBD19 (BTB domain containing 19)
- NUTM2E (NUT family member 2E)
- CHRNA10 (cholinergic receptor nicotinic alpha 10 subunit)
- KCNT1 (potassium sodium-activated channel subfamily T member 1)
- BAHCC1 (BAH domain and coiled-coil containing 1)
- ITGA10 (integrin subunit alpha 10)
- ALX1 (ALX homeobox 1)
- GRAMD2A (GRAM domain containing 2A)
- TSPAN16 (tetraspanin 16)
- LOC122539214 (Zinc finger protein LOC122539214)
- SPACA9 (sperm acrosome associated 9)
- C1orf202 (chromosome 1 open reading frame 202)
- NPIPA6 (nuclear pore complex interacting protein family, member A6)
- EIF4E1B (eukaryotic translation initiation factor 4E family member 1B)
- PLN (phospholamban)
- TMEM196 (transmembrane protein 196)
- ZC3H11C (zinc finger CCCH-type containing 11C)
- PNPLA1 (patatin like domain 1, omega-hydroxyceramide transacylase)
- AMH (anti-Mullerian hormone)
- CCDC121 (coiled-coil domain containing 121)
- COX5A (cytochrome c oxidase subunit 5A)
- PITPNM3 (PITPNM family member 3)
- DDX5 (DEAD-box helicase 5)
- NFKB2 (nuclear factor kappa B subunit 2)
- SSUH2 (ssu-2 homolog)
- ARHGEF37 (Rho guanine nucleotide exchange factor 37)
- ADGRB1 (adhesion G protein-coupled receptor B1)
- VSIG1 (V-set and immunoglobulin domain containing 1)
- CUTA (cutA divalent cation tolerance homolog)
- MYT1L (myelin transcription factor 1 like)
- KCTD16 (potassium channel tetramerization domain containing 16)
- MRPS9 (mitochondrial ribosomal protein S9)
- TOR1B (torsin family 1 member B)
- AP1G1 (adaptor related protein complex 1 subunit gamma 1)
- KDM3A (lysine demethylase 3A)
- GALNT4 (polypeptide N-acetylgalactosaminyltransferase 4)
- TMEM69 (transmembrane protein 69)
- HARS2 (histidyl-tRNA synthetase 2, mitochondrial)
- WDR24 (WD repeat domain 24)
- GSTM3 (glutathione S-transferase mu 3)
- GLCCI1 (glucocorticoid induced 1)
- GRM3 (glutamate metabotropic receptor 3)
- MRPS14 (mitochondrial ribosomal protein S14)
- TAF9 (TATA-box binding protein associated factor 9)
- IFITM1 (interferon induced transmembrane protein 1)
- LPAR6 (lysophosphatidic acid receptor 6)
- OSCP1 (organic solute carrier partner 1)
- CCK (cholecystokinin)
- ARHGDIA (Rho GDP dissociation inhibitor alpha)
- GSTO2 (glutathione S-transferase omega 2)
- SLC38A1 (solute carrier family 38 member 1)
- CHD4 (chromodomain helicase DNA binding protein 4)
- CEND1 (cell cycle exit and neuronal differentiation 1)
- H2AC14 (H2A clustered histone 14)
- LINC02610 (long independently transcribed non-coding RNA 2610)
- CHP2 (calcineurin like EF-hand protein 2)
- YIPF1 (Yip1 domain family member 1)
- YPEL5 (yippee like 5)
- VAMP5 (vesicle associated membrane protein 5)
- B3GALT4 (beta-1,3-galactosyltransferase 4)
- AKTIP (AKT interacting protein)
- CIT (citron rho-interacting serine/threonine kinase)
- ACOX3 (acyl-CoA oxidase 3, pristanoyl)
- RAD50 (RAD50 double strand break repair protein)
- SCAND1 (SCAN domain containing 1)
- KCNE3 (potassium voltage-gated channel subfamily E regulatory subunit 3)
- DACT3 (dishevelled binding antagonist of beta catenin 3)
- SPOCD1 (SPOC domain containing 1)
- ZNF792 (zinc finger protein 792)
- GCNT4 (glucosaminyl (N-acetyl) transferase 4)
- PTPMT1 (protein tyrosine phosphatase mitochondrial 1)
- DNAJC21 (DnaJ heat shock protein family (Hsp40) member C21)
- GALNT18 (polypeptide N-acetylgalactosaminyltransferase 18)
- RPL19 (ribosomal protein L19)
- LCOR (ligand dependent nuclear receptor corepressor)
- MRPL57 (mitochondrial ribosomal protein L57)
- FAM32A (family with sequence similarity 32 member A)
- POLI (DNA polymerase iota)
- DR1 (down-regulator of transcription 1)
- PPP1R14B (protein phosphatase 1 regulatory inhibitor subunit 14B)
- SNRPG (small nuclear ribonucleoprotein polypeptide G)
- PAGR1 (PAXIP1 associated glutamate rich protein 1)
- RPS27A (ribosomal protein S27a)
- MUC4 (mucin 4, cell surface associated)
- DNAH5 (dynein axonemal heavy chain 5)
- KDM4D (lysine demethylase 4D)
- GSTP1 (glutathione S-transferase pi 1)
- H2AZ1 (H2A.Z variant histone 1)
- RABGGTB (Rab geranylgeranyltransferase subunit beta)
- RPS3 (ribosomal protein S3)
- GCDH (glutaryl-CoA dehydrogenase)
- DDX28 (DEAD-box helicase 28)
- DZANK1 (double zinc ribbon and ankyrin repeat domains 1)
- LRRC49 (leucine rich repeat containing 49)
- HMGA2 (high mobility group AT-hook 2)
- SF3A3 (splicing factor 3a subunit 3)
- STX6 (syntaxin 6)
- MGAT1 (alpha-1,3-mannosyl-glycoprotein 2-beta-N-acetylglucosaminyltransferase)
- KLHL14 (kelch like family member 14)
- ZNF287 (zinc finger protein 287)
- EFNA3 (ephrin A3)
- NME2 (NME/NM23 nucleoside diphosphate kinase 2)
- PREPL (prolyl endopeptidase like)
- PSMB7 (proteasome 20S subunit beta 7)
- ZNF114 (zinc finger protein 114)
- CNBP (CCHC-type zinc finger nucleic acid binding protein)
- MPHOSPH10 (M-phase phosphoprotein 10)
- TRIM38 (tripartite motif containing 38)
- GABARAP (GABA type A receptor-associated protein)
- SRRM3 (serine/arginine repetitive matrix 3)
- KRT18 (keratin 18)
- RRM2B (ribonucleotide reductase regulatory TP53 inducible subunit M2B)
- CDA (cytidine deaminase)
- MRPL39 (mitochondrial ribosomal protein L39)
